# CPC015 A375 6H-doxorubicin hydrochloride-10.0

Organism: Homo sapiens
Source: Enrichr library LINCS L1000 Chem Pert
Set type: genes differentially expressed after treatment with a drug or compound
Resource: https://clue.io/

Up-regulated or higher (129):
TG, CD8B, GORASP2, ACSF2, NFIB, OCEL1, KLK13, APOBEC3B, CDC14B, CDKL3, MARF1, ST3GAL6, RETSAT, NR2F6, NR3C1, HUNK, PRKCI, ITGB3, KIF3C, NR4A1, MAPRE3, CLEC1B, ITSN2, IDH3A, PRCP,
KAZN, ITIH4, KCND3, COLQ, CMAS, WWC2, LAMP2, HNF4A, APMAP, DHRS7, HAVCR1, CBLL1, IL16, SHB, APOBEC3A, CYP1A2, SYTL2, PNLIPRP2, TCF3, KRT31, BTF3P11, CGA, NR4A3, ITM2B, CNOT3,
C11orf71, PIP, DSP, PPIA, TCF12, LPCAT4, TCFL5, PIP4K2A, HAB1, XBP1, DTNA, TMEM165, ABCE1, TMEM158, EPS8, NRL, PHC1, IL17RC, ANK2, WFDC8, PSMD10, ITGBL1, INPP5B, PLEKHH3, ELOC,
ALDOA, IFI44L, NRP1, NSUN5, LILRA6, KLK8, ADCY9, KIF5B, ATF2, KCNA2, TM9SF1, PTMA, KRT5, PMPCA, TADA3, PMP22, IER3IP1, PURA, CCDC91, RARB, PPP1R10, TANK, HUS1, MAGI1, FLJ42627,
CALHM2, CCDC59, CHCHD7, NPBWR2, KCNJ12, KDM6A, NOX4, P2RY2, ABI2, MEAK7, NR2E3, GSAP, CALU, RAB3GAP2, TBC1D1, KAT8, PGGT1B, ABR, ULK2, AMZ2, ALG8, JAG1, DCAF11, PPFIBP2, POU3F2,
IL6ST, AKR1C3, PVR, NCKAP1

Down-regulated or lower (95):
CDH18, URI1, DDX3Y, COL5A1, ATP2C1, ACTB, ZZEF1, DMTF1, FAM149B1, C2CD2, ESS2, AP3S2, PSMD2, IL4R, ZSCAN16, ATG9A, ABCA5, ATXN7L1, DOC2B, CRHR2, CCHCR1, SH3BP5, HSD17B11, EPHB3, PLSCR3,
CA4, AGK, ARHGAP25, BHLHE40, AMDHD2, CREBL2, EIF2B3, HNRNPH2, CYP1A1, ZNHIT2, TMCO1, DAXX, ZNF586, ZNF783, RECK, CACNB1, STAT5B, NNT, ACAA1, ADCY2, DHRS2, ALX3, ZYX, DLK1, IGHM,
MYL9, KLHL21, BRIX1, SMC4, C2, CASP6, ZNHIT6, ZSCAN12, CAPNS1, ATG12, PTPN1, SKIC2, ADH5, CDC42SE1, ARHGEF40, ERN1, FBXW7, ANGPTL2, AOC4P, CRHR1, AP1S1, BNC1, HEMK1, TFDP1, CYLD,
ASPN, ABCA6, QTMAN, CTF1, CARMIL1, CHI3L1, CENPC, CD69, NREP, IPO13, EIF1B, GOSR1, CD7, EGFR, EBP, COL9A2, GNPDA1, BABAM2, CD55, DDR1
